Organism: Homo sapiens
Source: Harmonizome dataset Tahoe Therapeutics Tahoe 100M Perturbation Atlas
Set type: drug perturbation
Association: gene-drug perturbation associations by differential expression of gene following drug perturbation
Measurement: gene expression by RNA-seq

Increased expression (100):
- DDX1 (DEAD-box helicase 1)
- HSP90AB1 (heat shock protein 90 alpha family class B member 1)
- EEF2 (eukaryotic translation elongation factor 2)
- VIM (vimentin)
- AKAP12 (A-kinase anchoring protein 12)
- EIF1 (eukaryotic translation initiation factor 1)
- MAP1B (microtubule associated protein 1B)
- B2M (beta-2-microglobulin)
- PCBP2 (poly(rC) binding protein 2)
- ARHGAP9 (Rho GTPase activating protein 9)
- RPL23 (ribosomal protein L23)
- FTH1 (ferritin heavy chain 1)
- RPS6 (ribosomal protein S6)
- CEMIP (cell migration inducing hyaluronidase 1)
- TRIO (trio Rho guanine nucleotide exchange factor)
- RUNX1 (RUNX family transcription factor 1)
- RPS12 (ribosomal protein S12)
- CTSB (cathepsin B)
- NPM1 (nucleophosmin 1)
- GAPDH (glyceraldehyde-3-phosphate dehydrogenase)
- PITPNC1 (phosphatidylinositol transfer protein cytoplasmic 1)
- MYCN (MYCN proto-oncogene, bHLH transcription factor)
- FAM107B (family with sequence similarity 107 member B)
- PKM (pyruvate kinase M1/2)
- CALD1 (caldesmon 1)
- CTNNA1 (catenin alpha 1)
- HILPDA (hypoxia inducible lipid droplet associated)
- LOC102724023 (glutamine amidotransferase class 1 domain containing 3B)
- RPL12 (ribosomal protein L12)
- PPFIBP1 (PPFIB scaffold protein 1)
- TIPARP (TCDD inducible poly(ADP-ribose) polymerase)
- COL4A1 (collagen type IV alpha 1 chain)
- NFE2L2 (NFE2 like bZIP transcription factor 2)
- MACF1 (microtubule actin crosslinking factor 1)
- HSPD1 (heat shock protein family D (Hsp60) member 1)
- ZFP36L1 (ZFP36 like 1 zinc finger CCCH-type)
- RPS3 (ribosomal protein S3)
- SOS1 (SOS Ras/Rac guanine nucleotide exchange factor 1)
- SPARC (secreted protein acidic and cysteine rich)
- PTMA (prothymosin alpha)
- NFKB1 (nuclear factor kappa B subunit 1)
- KTN1 (kinectin 1)
- RPS14 (ribosomal protein S14)
- HIVEP2 (HIVEP zinc finger 2)
- VEGFA (vascular endothelial growth factor A)
- RPL36 (ribosomal protein L36)
- RPS2 (ribosomal protein S2)
- MMP2 (matrix metallopeptidase 2)
- RPL3 (ribosomal protein L3)
- RACK1 (receptor for activated C kinase 1)
- PTPRE (protein tyrosine phosphatase receptor type E)
- IFI16 (interferon gamma inducible protein 16)
- RPLP1 (ribosomal protein lateral stalk subunit P1)
- ADAR (adenosine deaminase RNA specific)
- SET (SET nuclear proto-oncogene)
- SLITRK6 (SLIT and NTRK like family member 6)
- DCAF7 (DDB1 and CUL4 associated factor 7)
- PLCB1 (phospholipase C beta 1)
- IFIT3 (interferon induced protein with tetratricopeptide repeats 3)
- ZFP36 (ZFP36 zinc finger CCCH-type)
- RPL19 (ribosomal protein L19)
- LIMS1 (LIM zinc finger domain containing 1)
- SPOP (speckle type BTB/POZ protein)
- ENO1 (enolase 1)
- RPL26 (ribosomal protein L26)
- RPS27 (ribosomal protein S27)
- RPL27 (ribosomal protein L27)
- RPS19 (ribosomal protein S19)
- CSDE1 (cold shock domain containing E1)
- SLC2A3 (solute carrier family 2 member 3)
- OPTN (optineurin)
- STAT1 (signal transducer and activator of transcription 1)
- ATF4 (activating transcription factor 4)
- HNRNPA1 (heterogeneous nuclear ribonucleoprotein A1)
- SCG2 (secretogranin II)
- STC1 (stanniocalcin 1)
- LGALS3BP (galectin 3 binding protein)
- CBX3 (chromobox 3)
- ITGA2 (integrin subunit alpha 2)
- RPL18 (ribosomal protein L18)
- TOMM20 (translocase of outer mitochondrial membrane 20)
- SFTPA2 (surfactant protein A2)
- SRRM2 (serine/arginine repetitive matrix 2)
- HERC4 (HECT and RLD domain containing E3 ubiquitin protein ligase 4)
- RNASEH2A (ribonuclease H2 subunit A)
- PLEKHA4 (pleckstrin homology domain containing A4)
- NFE2L1 (NFE2 like bZIP transcription factor 1)
- LGR5 (leucine rich repeat containing G protein-coupled receptor 5)
- RPS27A (ribosomal protein S27a)
- RSF1 (remodeling and spacing factor 1)
- BNIP3 (BCL2 interacting protein 3)
- NBR1 (NBR1 autophagy cargo receptor)
- ARRDC3 (arrestin domain containing 3)
- MX1 (MX dynamin like GTPase 1)
- PCM1 (pericentriolar material 1)
- LUC7L3 (LUC7 like 3 pre-mRNA splicing factor)
- LGALS1 (galectin 1)
- DHX40 (DEAH-box helicase 40)
- DGKH (diacylglycerol kinase eta)
- PABPC1 (poly(A) binding protein cytoplasmic 1)

Decreased expression (100):
NRG1, LSAMP, IGF2, VCL, RBMS3, NREP, PTPRD, MSI2, CPED1, MEIS2, MBD5, TRIB2, DSCAM, HSPA5, MAPK10, IL1RAPL1, CUX1, UNC5C, EGR1, TCF7L2, COL3A1, PTPRM, FMN1, ASCC3, CCDC47,
STARD4, DNAH14, LRRC7, ENAH, PRKCA, BMPR2, RAD51B, KCNQ5, TPM1, EXT1, NALF1, NUFIP2, KPNB1, RAP1B, AOPEP, KDM4C, LRRFIP1, PLAT, P4HB, SPAG9, STK38L, NFAT5, AK1, KCNIP4, HIF1A,
SCN9A, TRMT11, RALYL, ROBO2, RNF150, CNTN4, MTHFD1L, PSME4, VMP1, B3GALT1, CNOT1, GPBP1, RPS24, RBM39, PTK2, THBS1, SCD, ZNF292, LCORL, KDM4B, SPAG16, LRP1B, MARCHF6, GSE1, DLC1,
ADGRL3, PCDH15, IARS1, ARID2, TAS2R14, CADM2, RHEB, QKI, TLK2, COL4A5, TANC2, SLC39A11, HIP1, HNRNPA2B1, HSP90B1, HSPH1, FOXK2, SLC8A1, UBR5, TFRC, TBL1XR1, VAV2, FNDC3A, RAB1A, RPL38

Gene set: RMC-6236_CHP-212
RMC-6236 perturbation in CHP-212 cell line (Tahoe Therapeutics)
